# Nanoengineered Osteoinductive Bioink Bioprinting GSE146309 1

Organism: Homo sapiens
Source: Enrichr library RNAseq Automatic GEO Signatures Human
Set type: genes differentially expressed between conditions of a GEO RNA-seq study

Up-regulated or higher (250):
ACTR10, ADAM9, AFF4, AMOTL2, ANKRA2, ANKRD1, ANO6, ARFGAP3, ARFGEF2, ARFIP1, ARHGAP29, ARRDC4, ARSJ, ASAP2, ASCC3, ATP11B, ATP11C, ATP2B1, ATP8B1, AZIN1, BACH1, BCOR, BIVM-ERCC5, BLOC1S6, BMI1,
BMPR2, CAP2, CCNL1, CD46, CDH11, CHIC2, CLIC4, CLINT1, CMTR2, CNEP1R1, CNN3, COG6, COQ10B, CPNE3, CREBZF, CRIM1, CSGALNACT2, CTD-2021K4.1, DARS1, DCAF6, DCPH1, DMD, DNAJB4, DNAJC13, DSP,
DYNLT3, E2F3, EFR3A, ELL2, ENAH, EOGT, EPS8, ERBIN, ETNK1, FAM107B, FAM3C2P, FAM91A1, FAR1, FCHSD2, FHL1, FRMD6, FUBP3, FZD6, FZD7, GADD45A, GALNT11, GASK1B, GBE1, GNA13, GOLIM4,
GOLM2, GPBP1L1, GTF2H3, HACD2, HEATR5B, HERC1, HERC3, HIF1A, HMCN1, HMGB2, HMGCS1, HNRNPH1, HNRNPH2, HNRNPUL2-BSCL2, HPS5, HTATSF1, IBTK, INHBA, IREB2, ITFG1, ITGAV, ITPRID2, JMJD1C, KCTD12, KIDINS220,
KLF10, KLHL9, KRIT1, LACTB, LGR4, LMO7, MAP4K3, MAP4K5, MAT2B, MED13L, MED23, MEX3C, MIB1, MINPP1, MOB1B, MORC3, MTHFD2, MTPN, MYO1B, MYOF, NPTN, NUP58, OGFRL1, PALLD, PALM2AKAP2,
PAPSS1, PDGFC, PDS5A, PHF6, PHLDB2, PHTF2, PIGK, PJA2, PKD2, PLS3, PNISR, PPIC, PPIP5K2, PPP4R2, PRDX3, PRKAA1, PRPF39, PRSS23, PTPN11, PUM1, PUM2, QKI, RAD21, RANBP9, RAP1A,
RASA1, RB1, RBL2, RDX, RECK, REST, RIC1, RIOK3, RND3, RNF11, RNF146, RNF6, RP11-611O2.3, RP2, RRM2B, SBDSP1, SBNO1, SCAF11, SCAF8, SCOC, SCP2, SCYL2, SEC23A, SEC23IP, SEC24B,
SEC24D, SEMA3C, SEPTIN10, SERINC1, SETD7, SF3B1, SGMS2, SGPP1, SH3RF1, SKIL, SLC2A10, SLC35F5, SLC71A1, SLC71A2, SLC9D1, SMARCAD1, SMC5, SMIM14, SNAP23, SNX25, SPART, SPIN1, SPPL2A, SSB, STRN3,
STXBP3, SUN1, SUZ12, TAF2, TANC1, TANK, TARS1, TAX1BP1, TEAD1, TMED7, TMEM123, TMEM267, TMF1, TMOD3, TNFRSF11B, TNKS2, TNRC6A, TOPORS, TSPYL1, TWF1, TWSG1, TXNIP, U2SURP, UBA3, UBXN4,
UFM1, UGCG, VGLL3, VPS4B, WDR11, WRNIP1, WWC2, XPO1, XPOT, XRN1, YAP1, YES1, YTHDF3, ZBTB1, ZBTB38, ZC3H7A, ZDHHC17, ZEB2, ZFX, ZNF146, ZNF217, ZNF25, ZNF770, ZRANB1, ZYG11B

Down-regulated or lower (250):
HGS, BLVRB, TONSL, TMUB1, CAPN1, WDR24, IDH3G, RTEL1, ZNF628, LIG1, PEMT, GTPBP6, ECSIT, RPP21, FPGS, UBE2L6, MAPKAPK3, TRIM46, WDR90, TAF6L, DUS3L, MAP1S, PNKP, UQCC2, AGAP2,
TMEM132A, PNPLA6, DNPEP, TICAM1, PKN1, RNF31, FBL, LIMD2, SLC49A3, DPM3, POLM, MTMR14, RNPEPL1, NPRL3, IL4R, SCMH1, MED16, UBL7, TESK1, ATAD3B, ABHD16B, EGLN2, GALK1, RELB, MBD3,
MYG1, SCO2, UXT, MRPL38, LRFN3, PLPP7, HMG20B, PSMB10, G6PD, FES, LY6E, TYMP, INTS15, C1QTNF1, SLC33A2, TRMT61A, TTLL4, ARHGEF40, POLRMT, SLC38A5, ST3GAL3, PITPNM1, NME3, CAPG, PCGF2,
SNAPC2, PTDSS2, FLOT1, PAFAH1B3, GRAMD1A, QARS, ZDHHC1, EEFSEC, AC002398.9, B4GALT3, CORO2B, ZNF865, MMP17, RUSF1, CTD-2369P2.12, NECAB3, NOC4L, TELO2, SF3A2, FBRS, SRPX2, MYL6B, ACD, DDX41, MAD1L1,
GYPC, TRAF3IP2, CUEDC2, TRMT1, NDUFV1, DTX2, SACK1A, CLU, FBXL15, ABCD1, NCAPH2, INTS1, PPP1R16A, RPUSD1, BCS1L, IRF3, AGTRAP, WDR74, C1orf159, ZDHHC8, EVA1C, THAP3, TRAF2, SHKBP1, RNASEH2C,
ETV4, JMJD8, TBCD, TMED1, MLST8, LTBP4, MAN2B1, NELFE, HDAC10, LRSAM1, DHX34, CDC42EP2, PTPA, SARS2, ANAPC2, ST3GAL4, INO80B, SELENOO, CENPB, NUDT22, CSTPP1, STX1A, NR2C2AP, KIAA1755, SSBP4,
TIGD5, UBALD1, RABEP2, POU2F2, SIRT2, NRM, NR4A1, BRMS1, CARD19, BCKDK, DHPS, NLRC5, RRP1, CDK10, ST6GALNAC4, DGAT1, FBXW5, VPS28, CD82, PQBP1, ZMAT5, C3, TBL3, AKR1C3, LRFN4,
PTPN18, AMDHD2, ZACN, GPS2, HGH1, PRKD2, MVB12A, CLBA1, SGTA, MVD, FAM174C, ANKRD30BL, PYCARD, RAB43, BSCL2, ZNF581, CAPN15, ALKBH6, ENTPD6, CIZ1, DDX39A, SMYD5, CYBC1, ALDH16A1, POLD1,
COL18A1, RTKN, TMEM205, SLC66A1, NDUFS8, CAPN5, C19orf48P, TGFB1I1, TBX2, CHMP6, CLIP2, PMF1, COQ4, RIN1, SCARA3, FBXL6, PLTP, CPTP, TREX1, NDUFS7, YJU2, NUBP2, CLEC11A, INTS11, SLC25A10,
ZBTB45, MCRIP1, EMILIN1, PAXX, MIIP, PHKG2, NKX6-2, SHARPIN, SIPA1, GET3, PARP10, CORO1B, TSSC4, CIAO3, PSMB8, HSPBP1, PIGQ, NFKB2, SLC25A28, STX4, REX1BD, NAT14, DYNC2I2, FAM20C, TPGS1

Study: GSE146309
